Gene set: AC-00-BR21_1uM
Species: Homo sapiens
Database: Harmonizome dataset NIBR DRUG-seq U2OS MoA Box Gene Expression Profiles
Description: Dose=1uM (Novartis)
Set type: drug perturbation
Association: gene-drug perturbation associations by differential expression of gene following drug perturbation
Measurement: gene expression by RNA-seq

Increased expression (1):
RPS12

Decreased expression (7):
NUDT19, PDAP1, SRRM2, CARM1, GPR161, RPUSD1, CLK3
